Genes Common In Microglia And Neurons PMID24316888
Homo sapiens, Enrichr library HDSigDB Human 2021

Study: PMID:24316888
Set type: gene signatures collected for Huntington's disease research
Resource: https://www.hdinhd.org/

Genes (14):
KHDRBS3 RTN1 MYO1B MEF2C RTN4RL1 ASPH CD34 TANC2 SYNGR1 MEF2A NPNT RGMB SLC7A8 BASP1
